# TOP2A

Organism: Homo sapiens
Source: Harmonizome dataset LINCS L1000 CMAP CRISPR Knockout Consensus Signatures
Set type: gene perturbation
Association: gene-gene associations by differential expression of gene A following perturbation of gene B
Measurement: gene expression by L1000 assay

topoisomerase (DNA) II alpha 170kDa. This gene encodes a DNA topoisomerase, an enzyme that controls and alters the topologic states of DNA during transcription. This nuclear enzyme is involved in processes such as chromosome condensation, chromatid separation, and the relief of torsional stress that occurs during DNA transcription and replication. It catalyzes the transient breaking and rejoining of two strands of duplex DNA which allows the strands to pass through one another, thus altering the topology of DNA. Two forms of this enzyme exist as likely products of a gene duplication event. The gene encoding this form, alpha, is localized to chromosome 17 and the beta gene is localized to chromosome 3. The gene encoding this enzyme functions as the target for several anticancer agents and a variety of mutations in this gene have been associated with the development of drug resistance. Reduced activity of this enzyme may also play a role in ataxia-telangiectasia. [provided by RefSeq, Jul 2010] (NCBI Entrez Gene Database, 7153)

Increased expression (250):
XIC IFI27 SCGB2A1 ATF3 LCN2 CXCL8 S100A7 PDZK1IP1 MVP TNFAIP3 KLF6 ISG20 H2AC6 GATA6 S100P SLPI S100A8 MFAP5 TCN1 HMOX1 SAT1 CA2 F2RL1 EIF2S3 PROM1
PI3 BTG1 YPEL5 RGCC GBP2 INHBA KLF2 TNFSF10 RGS5 SOX9 MT1X LAMC2 BMP4 SERPINA1 TNIP1 RAB11FIP1 IFIT3 TRIM22 IL32 BHLHE41 MIR22HG OPTN MAP1LC3B CFD SOD2
LGALS4 MT1H SERPINB1 TAP1 SLC39A8 ABLIM1 PDCD4 CDKN1A NT5E RNASET2 CARD10 MMP9 MT1HL1 CXCL5 DNAJB9 AHNAK GAS6 SLC2A3 H1-2 SLC30A1 KLK10 CST1 KIAA0040 UBE2L6 SCD
THBS2 TUBB2A PFKFB3 KRT14 SLC7A7 PRSS3 DNAJB2 NDRG1 LAMA3 PTHLH CRYAB PODXL JAG1 GAB2 VAMP8 FTH1 DEFB1 PLAAT4 PPP1R15A FILIP1L PDGFA MAP7 ADD3 TRAF3IP2 MAFB
IER3 MMP1 ASXL2 AHNAK2 MKNK2 MXI1 ATP6V1D ZFP36 MYRF ISG15 CLU PIK3IP1 COL5A2 TMBIM1 SPTBN1 S100A9 DRAM1 CHST15 LTF SIK1 PARP12 SERPINA3 GABARAPL1 IRF7 MTUS1
MAST4 ETHE1 NLRP2 WDR7 SUPV3L1 CSTB PLAUR EFHD1 DDIT4 REG1A RARRES1 RAB9A SLC31A2 CXCL10 RCAN1 CRIP1 APOD DNAJB4 MT1E PMAIP1 EHF SLC22A4 BIK PLAU DAB2
CD59 AKAP12 NPIPB3 ITGA6 ZNF394 COG7 CD44 NPRL2 MT1M S100A11 PLK2 BBOX1 GPX2 MARCHF3 ADAMTS5 MCAM CYBB PKP2 SGK1 COG5 RELB MAP4K4 PBLD MT1G KLF4
SLC12A2 S100A10 SERPINB5 RUNX1 BCL3 CRISP3 H2BC5 PDZK1 ARID5B PTK2 TMEM87A GAPDH RBM34 ADM TIPARP PLAAT3 ADIRF PCSK5 TCF7 KLK6 NAT1 ZFP36L2 OLR1 PXDN HSPA6
SP100 RASGRP3 HLA-E TUFT1 OSBPL1A MX1 STK17A PELI1 NSDHL IQCK SERPINE1 BTG2 MFAP3L H2BC12 CD52 GPR137B VTCN1 RRAGC TM4SF4 ATP6V1H CHMP1B GCNT3 KDM6A GRAMD2B ENC1
KLHL24 GRK5 TSPAN1 DCN CXCL3 SERPINA5 GM2A NNMT ARHGEF3 CDH17 LMCD1 BPGM BLNK STX3 TRIM29 CLTB RSAD2 TNFAIP6 IL7R TCL1A CD9 GRN ZC3H12A LYZ PLEK2

Decreased expression (250):
TOP2A, RPS4Y1, PCP4, KDM5D, EIF1AY, IGFBP5, NEFH, RFC5, MYBL1, POLE2, NAV2, KIF18B, MAD2L1, ATAD2, CDC7, CCNF, USP13, LMO3, CIT, DEK, MCM6, NETO2, SLIT2, BIRC5, SFTPA2,
HOPX, GINS1, TMEM158, TRMT5, NPTX1, ASPM, IGFBP4, SFTPB, BRCA1, LMNB1, USP1, CXCR4, RPA3, PENK, MRPL12, IPO5, DDX3Y, PFN2, BUB1, CDC6, TSPYL5, TIMM9, CDC45, KIF11, CDK1,
RNASEH2A, AKR7A2, NOL11, DLGAP5, NUP85, RANBP1, KIF15, SKP2, AURKB, NEK2, PKIA, SPC25, PIN1, ADISSP, SPDL1, MCM3, GINS2, ARID4A, RACGAP1, GLS, SLC27A3, TACC3, SPTSSA, NUCKS1, FANCL,
PRIM1, MRPL20, NCAPD3, NEIL3, DSCC1, CENPE, FOXM1, CEP55, UBE2C, RBL1, FEN1, TNC, ADI1, NID1, TMEM106C, UBA2, KLHL23, CENPF, SERPIND1, SORD, NKX2-1, POLE, HMGN2, MCM2, ARG2,
PER3, PRKAR1A, JCHAIN, CDC42EP3, TEX30, KIF4A, PPAT, RAD51C, SMC2, KANK2, RAD51AP1, PFAS, ESPL1, FANCI, EPAS1, NXN, ANP32E, POLR2L, DEPDC1, NIBAN1, CALCA, SPAG16, TNFSF13B, PSIP1, KRT10,
ATP8A1, ZWINT, KIF20A, GTSE1, RMI1, LAPTM4B, CPB1, DEAF1, PSRC1, MCM5, TFPI2, MED13, GGH, POLA2, PDGFC, SPOCK1, SIRT3, NBL1, MBIP, ACTL6A, KNTC1, EMP2, RAD54B, CNPY3, SLC7A8,
ASF1B, RFC3, NUP160, SYNM, MET, LBR, CCNE2, ICMT, GATM, SLBP, OLFM1, BEX1, PIMREG, RHOBTB3, CHN2, NDC80, SMARCE1, CTR9, NCAPG, FGG, DHRS2, HAT1, LMNB2, RNF43, LAMP5,
DBF4, EXO1, HLTF, KANK1, CPVL, TMPO, SRSF1, COQ2, RXRA, PRMT3, NME1, POLD2, HMGB1, SFRP1, NCAPH, LEF1, DNAJA3, SCUBE2, FBXO5, CDCA4, RRM1, CCP110, ENPP4, RARA, ENOPH1,
CKAP2, THAP7, GSTA4, DPY19L2P2, LOC283683, KIF18A, CD302, TUBG1, CAMKK2, PEG10, TSPAN4, SMARCA1, FAM216A, PRKDC, LSM2, PBK, XCL1, DSN1, TPX2, MTHFD1, OIP5, SPAG5, TIMELESS, MRPS2, CEP15,
GAMT, HMGN4, NRGN, HADHA, ODC1, KIF23, ACO1, PTPN13, DCT, FANCG, SLC25A11, DCXR, LOC730101, SAXO6, ID1, TROAP, GPD1L, CENPX, CD1D, GPC3, NFATC3, USP32P2, HMMR, NINL, SEC23A

Link: https://ncbi.nlm.nih.gov/gene/7153
